Organism: Homo sapiens
Source: Enrichr library LINCS L1000 Chem Pert Consensus Sigs
Set type: genes differentially expressed after treatment with a drug or compound
Resource: https://maayanlab.cloud/sigcom-lincs/#/Download

Up-regulated or higher (248):
ACKR3, ADM, ADRB2, AK4, AKAP12, ALCAM, ALDH1A3, ALDOC, ANGPTL4, ANXA1, AP1S2, APOD, ARG2, ATF3, ATP10D, BACH1, BHLHE40, BIRC3, BMP7, BNIP3, BNIP3L, BTG1, BTG2, CA9, CADM1,
CARHSP1, CAV1, CAV2, CBLB, CCNE2, CCNG2, CCNL1, CD200, CD55, CD9, CDH2, CDH3, CDH6, CDK1, CDKN1A, CEMIP, CEMIP2, CHAC1, CHIC2, COL4A1, COL4A5, CREB5, CRYAB, CRYBG1, CSGALNACT1,
CSRP1, CSRP2, CSTA, CXCL8, DDB2, DDIT4, DEPP1, DKK3, DUOX2, DUSP14, DUSP5, DYRK3, ECM1, EGFR, EGLN3, EGR1, EHD3, EMX2, ENO2, EPHA2, ERO1A, F2R, FABP7, FAM162A, FEZ1,
FGFBP1, FHL1, FHL2, FILIP1L, FKBP14, FN1, FOS, FST, FUCA1, FXYD3, GADD45A, GADD45B, GALE, GALNT3, GATM, GBE1, GLIPR1, GLRX, GOLGA8A, GPR87, GPRC5A, GPX3, GRAMD2B, HBEGF, HILPDA,
HK2, ID2, IER2, IFI27, IFI6, IFRD1, IGFBP3, IGFBP5, IL13RA2, IL1A, IL1B, IL1RAP, IL6ST, INHBA, INPP4B, INSIG2, IRF1, ISG15, ISG20, ITGA6, ITGB4, ITM2C, JAG1, JMJD1C, JUNB,
KCNJ16, KDM3A, KDM5B, KRT14, KRT17, KRT5, KRT6A, LBH, LGALS1, LIF, LOX, LPXN, LRP4, LRRN3, LYPD1, MAFF, MAL, MCL1, MELK, MET, MICAL2, MMP1, MSMO1, MT3, MXI1,
NCAM1, NDRG1, NEDD9, NFIL3, NOTCH2NLA, NUSAP1, OSER1, P3H2, P4HA1, P4HA2, PAX8, PDGFA, PDK1, PDLIM4, PERP, PFKFB3, PFKP, PGAM1, PGK1, PHLDA1, PHLDA3, PKIA, PLAGL1, PLAT, PLAU,
PLK2, PLOD2, PMAIP1, PPARD, PPP1R3C, PTGER4, PTHLH, PTN, PXDC1, RGS2, RGS4, RIOK3, RNF128, RNMT, RRM2, RSRP1, S100A2, S100P, SCAND1, SDC2, SDC4, SEC61G, SERPINB5, SERPINE1, SERTAD2,
SFN, SLC2A1, SLC30A1, SNAP25, SPAG4, SPOCK1, SPRR1B, SPRR2B, SPRR3, STC1, STK17A, TACSTD2, TENT5A, TGFA, TGFBI, TGIF1, TGM2, TIGAR, TIMP3, TIPARP, TJP2, TLE4, TMEM45A, TMEM47, TNC,
TNFAIP3, TNFRSF10B, TNFRSF12A, TNFSF10, TNIP1, TNS3, TRIM22, TRIM29, TSC22D2, TUBB6, TUFT1, TXNL4B, UBE2C, UPK1A, UPP1, VEGFA, VLDLR, WWTR1, ZBED2, ZNF185, ZNF430, ZNF586, ZNF654

Down-regulated or lower (239):
ABCA3, ABCB7, ABCF3, ACADVL, ACAT1, ACOT13, ACSM3, ADH1B, AHSA1, AIFM1, ALDH1A1, ALDH3B1, AP5M1, ARHGAP44, ARRB2, ATG3, ATP1A1, ATP6V1B1, BEX3, C1QBP, C2, C2CD5, C3AR1, CA12, CACNA1D,
CACNA2D2, CAPN15, CAPN2, CBR1, CCDC68, CCDC92, CCL8, CD14, CDC20, CENPB, CFB, CFTR, CHD7, CHGB, CLC, CLEC11A, COASY, COG2, COL3A1, CP, CPB1, CPS1, CPT1A, CRABP1, CRYZ,
CYP4B1, DHRS11, DLAT, DNAAF2, DNAJC12, DNTTIP2, DPAGT1, DUSP4, DVL1, ECHDC3, ECI2, EEF1A2, EHMT2, EIF3H, EIF5B, ELOVL5, EMC2, EPCAM, EREG, ESD, ESF1, ESR1, ETFB, FAM86B1, FASN,
FGG, FHOD1, FKBP1B, FLOT1, G0S2, G6PD, GAB2, GABRP, GAL, GAS1, GCG, GLRX5, GNA11, GRB14, GTF2H4, HDAC6, HECTD3, HEY1, HIBCH, HIGD2A, HMGA1, HMGN5, HNRNPAB, HOOK2, HOXA10,
HPCAL1, HSPA1A, HSPA8, HSPB1, HYOU1, IFI30, IFRD2, INSM1, IRAK1, IRS1, IRX5, ISYNA1, KCNS3, KCTD12, KLHL23, LARP1, LPCAT1, LRIG1, LRRC8B, LTF, LYN, MAEA, MAP7, MAVS, MCCC2,
MCUR1, MDFIC, MECOM, MKKS, MLPH, MMACHC, MNDA, MPP1, MPZL1, MRPL12, MRPL19, MRPS16, MRPS28, MRPS30, MSLN, MXRA5, NDUFAF3, NDUFS2, NIPSNAP1, NPY1R, NQO2, NSA2, NTS, NUCLEOLIN, NUDT6,
OBSL1, OLFM4, OXA1L, PBK, PBX1, PCNA, PCOLCE, PDE4A, PEG3, PFAS, PGGHG, PLAAT3, PLK1, PNKP, PODXL, POLE2, POLR3E, POP5, POU4F1, PPIG, PRKAR2B, PTGDR, PTGER3, PTP4A2, PYCR1,
QDPR, RAB13, RBM47, RET, RFTN1, RNASE1, RNASE6, RRS1, RSAD1, RUFY1, RUVBL1, RXYLT1, SCGB1D2, SCGB2A2, SDF2L1, SELENBP1, SELENOP, SERPING1, SFTPA2, SFTPC, SFTPD, SHLD2, SI, SLAMF7, SLC16A6,
SLC25A15, SLC27A2, SLC29A2, SLC39A4, SLC46A3, SLC6A15, SPA17, SPAG7, SPATA20, SPR, SRM, SSX2IP, STEAP3, STUB1, TAF9B, TBC1D30, TBC1D4, TBL1X, TFF1, THAP4, TMPRSS3, TOM1L1, TPD52, TSPAN8, TTC39A,
TUBGCP3, TWIST1, UGT2B17, UNC13B, UNG, VAT1, VTCN1, WASHC5, WT1, XK, XPO7, ZBTB18, ZNF423, ZW10

Gene list: VLX-600
